Organism: Homo sapiens
Source: Harmonizome dataset LINCS L1000 CMAP Signatures of Differentially Expressed Genes for Small Molecules
Set type: small molecule perturbation
Association: gene-small molecule associations by differential expression of gene following small molecule perturbation
Measurement: gene expression by L1000 assay

Increased expression (64):
- COASY (Coenzyme A synthase)
- NPY1R (neuropeptide Y receptor Y1)
- TFPI2 (tissue factor pathway inhibitor 2)
- PTPRN2 (protein tyrosine phosphatase receptor type N2)
- LYN (LYN proto-oncogene, Src family tyrosine kinase)
- TOR1A (torsin family 1 member A)
- CLU (clusterin)
- HSPA6 (heat shock protein family A (Hsp70) member 6)
- TRIM14 (tripartite motif containing 14)
- CDKN1B (cyclin dependent kinase inhibitor 1B)
- HMOX1 (heme oxygenase 1)
- GNG11 (G protein subunit gamma 11)
- PLEKHM1 (pleckstrin homology and RUN domain containing M1)
- EVI2B (ecotropic viral integration site 2B)
- ALDH3A2 (aldehyde dehydrogenase 3 family member A2)
- TCIRG1 (T cell immune regulator 1, ATPase H+ transporting V0 subunit a3)
- P4HTM (prolyl 4-hydroxylase, transmembrane)
- PLAC8 (placenta associated 8)
- MCOLN1 (mucolipin TRP cation channel 1)
- FBXW2 (F-box and WD repeat domain containing 2)
- PTPN6 (protein tyrosine phosphatase non-receptor type 6)
- CBR1 (carbonyl reductase 1)
- NBEA (neurobeachin)
- HLA-DPA1 (major histocompatibility complex, class II, DP alpha 1)
- PRKAR2B (protein kinase cAMP-dependent type II regulatory subunit beta)
- CYB561 (cytochrome b561)
- EPAS1 (endothelial PAS domain protein 1)
- TERF2 (telomeric repeat binding factor 2)
- TMEM223 (transmembrane protein 223)
- CDCP1 (CUB domain containing protein 1)
- COG4 (component of oligomeric golgi complex 4)
- OLFM1 (olfactomedin 1)
- C1RL (complement C1r subcomponent like)
- BCL6 (BCL6 transcription repressor)
- AHNAK2 (AHNAK nucleoprotein 2)
- NMU (neuromedin U)
- ID3 (inhibitor of DNA binding 3)
- BST2 (bone marrow stromal cell antigen 2)
- HOOK2 (hook microtubule tethering protein 2)
- ID1 (inhibitor of DNA binding 1)
- SCG5 (secretogranin V)
- TSPAN4 (tetraspanin 4)
- CD52 (CD52 molecule)
- RBM47 (RNA binding motif protein 47)
- ZNF544 (zinc finger protein 544)
- TCEA2 (transcription elongation factor A2)
- HSPH1 (heat shock protein family H (Hsp110) member 1)
- TSPAN12 (tetraspanin 12)
- BECN1 (beclin 1)
- ANKRD10 (ankyrin repeat domain 10)
- TMEM158 (transmembrane protein 158)
- STX3 (syntaxin 3)
- HEXIM1 (HEXIM P-TEFb complex subunit 1)
- IER5 (immediate early response 5)
- DNAJB6 (DnaJ heat shock protein family (Hsp40) member B6)
- CPE (carboxypeptidase E)
- SURF1 (SURF1 cytochrome c oxidase assembly factor)
- VWA5A (von Willebrand factor A domain containing 5A)
- AKR1B1 (aldo-keto reductase family 1 member B)
- 1060P11.3
- ITGA3 (integrin subunit alpha 3)
- IGFBP6 (insulin like growth factor binding protein 6)
- PRKX (protein kinase cAMP-dependent X-linked catalytic subunit)
- CDKN1A (cyclin dependent kinase inhibitor 1A)

Decreased expression (173):
ACAT2, ADAM12, ADGRG1, AMIGO2, ANO1, APOD, ARID5B, AUTS2, AZGP1, BGN, CA12, CCL2, CCR7, CDKN1C, CEP15, CFLAR, CH25H, CNN1, COL1A1, COL5A2, COL9A3, CRIP2, CSRP1, CX3CL1, DAAM1,
DACT1, DBI, DCN, DDIT4, DEPTOR, DHCR7, DLK1, DLX2, DMD, DSE, DST, EDN1, EGF, EGR3, EIF5A, ENC1, ENO1, ENPP2, F13A1, FABP5, FASN, FBN1, FDFT1, FGFR2, FILIP1L,
FN1, FNDC3B, GBP1, GSTM3, GSTP1, HAPLN1, HERPUD1, HMGCR, HMGCS1, HNMT, HOMER2, HOXC6, HSD11B2, ICAM1, IDI1, IER3, IGFBP3, IGHD, IGHM, IGSF3, IL32, INHBA, INSIG1, ITGAV, ITM2A,
JCHAIN, KDELR2, KLF6, KLF9, KRT14, KRT5, LAMP5, LDLR, LIMS1, LMCD1, LOX, LRRC17, LSS, MAGED1, MAN1A1, MARCKSL1, MATN2, MEIS2, MPPED2, MS4A3, MSMO1, MTSS1, MYBPC1, MYLK, NAV3,
NDRG1, NEDD9, NEK7, NME4, NXN, OSBPL8, PALLD, PDGFRA, PDLIM5, PHGDH, PIK3R1, PIP, PLAGL1, PLAT, PLOD2, PLP1, PRAME, PROM1, PRSS21, PSAT1, PTGDS, PTGER3, PTK7, PWP1, PYCR1,
RCN3, RELB, RHOB, RHOBTB3, RNF130, RNH1, S100A10, SCD, SCGB1A1, SCGB1D2, SCGB2A2, SCML1, SDC2, SEMA3C, SERINC5, SERPINB2, SFRP1, SGK1, SH3BGRL, SH3YL1, SLC12A2, SLC26A2, SLC31A2, SNAI2, SOX10,
SQLE, STMN1, SYNCRIP, TACSTD2, TCF4, TCN1, TFAP2B, TGFBI, THBS2, TLE4, TMSB15A, TOX3, TPM1, TPM4, TUBB2A, TXNIP, UAP1, VEGFA, VTCN1, WNT5A, XBP1, ZFP36L2, ZNF292

Set: BRD-K19220233_JNK-9L_HA1E_24_h_0.37_um
